# Doxorubicin (hydrochloride)_SNU-1

Organism: Homo sapiens
Source: Harmonizome dataset Tahoe Therapeutics Tahoe 100M Perturbation Atlas
Set type: drug perturbation
Association: gene-drug perturbation associations by differential expression of gene following drug perturbation
Measurement: gene expression by RNA-seq

Doxorubicin (hydrochloride) perturbation in SNU-1 cell line (Tahoe Therapeutics)

Increased expression (100):
- MDM2 (MDM2 proto-oncogene)
- CCNL1 (cyclin L1)
- ELOVL5 (ELOVL fatty acid elongase 5)
- GLS2 (glutaminase 2)
- NAMPT (nicotinamide phosphoribosyltransferase)
- POLR2A (RNA polymerase II subunit A)
- KDM6A (lysine demethylase 6A)
- ARID4B (AT-rich interaction domain 4B)
- NUP58 (nucleoporin 58)
- RBPJ (recombination signal binding protein for immunoglobulin kappa J region)
- EEF2 (eukaryotic translation elongation factor 2)
- ASCC3 (activating signal cointegrator 1 complex subunit 3)
- PTPRG (protein tyrosine phosphatase receptor type G)
- MKLN1 (muskelin 1)
- KDM3A (lysine demethylase 3A)
- PPP2R2A (protein phosphatase 2 regulatory subunit Balpha)
- RBM39 (RNA binding motif protein 39)
- KDM4C (lysine demethylase 4C)
- TOP1 (DNA topoisomerase I)
- ZFAND3 (zinc finger AN1-type containing 3)
- SRPK2 (SRSF protein kinase 2)
- CAMTA1 (calmodulin binding transcription activator 1)
- TNFRSF10B (TNF receptor superfamily member 10b)
- MEF2A (myocyte enhancer factor 2A)
- ADAM9 (ADAM metallopeptidase domain 9)
- BTAF1 (B-TFIID TATA-box binding protein associated factor 1)
- HELZ (helicase with zinc finger)
- CNOT6L (CCR4-NOT transcription complex subunit 6 like)
- TFG (trafficking from ER to golgi regulator)
- DYRK1A (dual specificity tyrosine phosphorylation regulated kinase 1A)
- MON2 (MON2 regulator of endosome-to-Golgi trafficking)
- MSI2 (musashi RNA binding protein 2)
- NCKAP1 (NCK associated protein 1)
- PCBP2 (poly(rC) binding protein 2)
- WDR43 (WD repeat domain 43)
- ZNF292 (zinc finger protein 292)
- UBR5 (ubiquitin protein ligase E3 component n-recognin 5)
- TMEM117 (transmembrane protein 117)
- CNOT1 (CCR4-NOT transcription complex subunit 1)
- NCOR1 (nuclear receptor corepressor 1)
- OLA1 (Obg like ATPase 1)
- MED13 (mediator complex subunit 13)
- MED13L (mediator complex subunit 13L)
- ZMYM2 (zinc finger MYM-type containing 2)
- SRP54 (signal recognition particle 54)
- DENND4A (DENN domain containing 4A)
- P4HA1 (prolyl 4-hydroxylase subunit alpha 1)
- WAC (WW domain containing adaptor with coiled-coil)
- PIK3C2A (phosphatidylinositol-4-phosphate 3-kinase catalytic subunit type 2 alpha)
- ZCCHC7 (zinc finger CCHC-type containing 7)
- SPAG9 (sperm associated antigen 9)
- TOP2B (DNA topoisomerase II beta)
- PER1 (period circadian regulator 1)
- REV3L (REV3 like, DNA directed polymerase zeta catalytic subunit)
- AK1 (adenylate kinase 1)
- KMT2C (lysine methyltransferase 2C)
- HSPA8 (heat shock protein family A (Hsp70) member 8)
- QKI (QKI, KH domain containing RNA binding)
- ECT2 (epithelial cell transforming 2)
- PTBP2 (polypyrimidine tract binding protein 2)
- ETNK1 (ethanolamine kinase 1)
- CDC73 (cell division cycle 73)
- FXR1 (FMR1 autosomal homolog 1)
- SPRED2 (sprouty related EVH1 domain containing 2)
- FNDC3B (fibronectin type III domain containing 3B)
- MATR3 (matrin 3)
- UBA6 (ubiquitin like modifier activating enzyme 6)
- ARID2 (AT-rich interaction domain 2)
- NBAS (NBAS subunit of NRZ tethering complex)
- ATP6V1H (ATPase H+ transporting V1 subunit H)
- PTK2 (protein tyrosine kinase 2)
- DDX3Y (DEAD-box helicase 3 Y-linked)
- MRTFA (myocardin related transcription factor A)
- TNFRSF10D (TNF receptor superfamily member 10d)
- ZMAT3 (zinc finger matrin-type 3)
- PSME4 (proteasome activator subunit 4)
- YAP1 (Yes1 associated transcriptional regulator)
- GARS1 (glycyl-tRNA synthetase 1)
- RLF (RLF zinc finger)
- ANKRD10 (ankyrin repeat domain 10)
- TIGAR (TP53 induced glycolysis regulatory phosphatase)
- NFKB1 (nuclear factor kappa B subunit 1)
- ABCA5 (ATP binding cassette subfamily A member 5)
- DSCAM (DS cell adhesion molecule)
- CD46 (CD46 molecule)
- WDFY3 (WD repeat and FYVE domain containing 3)
- ZNF37A (zinc finger protein 37A)
- SLMAP (sarcolemma associated protein)
- TLK2 (tousled like kinase 2)
- ECPAS (Ecm29 proteasome adaptor and scaffold)
- CTNNB1 (catenin beta 1)
- TRA2A (transformer 2 alpha homolog)
- PNPLA8 (patatin like domain 8, phospholipase A2)
- ITCH (itchy E3 ubiquitin protein ligase)
- SCAF4 (SR-related CTD associated factor 4)
- LRRFIP2 (LRR binding FLII interacting protein 2)
- LARGE1 (LARGE xylosyl- and glucuronyltransferase 1)
- POU2F1 (POU class 2 homeobox 1)
- PPP2R5E (protein phosphatase 2 regulatory subunit B'epsilon)
- RYBP (RING1 and YY1 binding protein)

Decreased expression (100):
PTMA, GAPDH, PDE4B, VCL, RBMS3, PDE4D, B3GALT1, CPED1, FOXP1, AHNAK, EGFR, RPS6, NFAT5, ACTG1, BMP10, NBEA, TJP1, TPT1, RPL35A, INPP4B, RPS8, RPL34, HDAC9, DLG1, PKM,
ANXA1, SOX6, RPLP1, CCND1, HSP90B1, TMSB4X, ENOX1, ARL4C, NPAS2, TNFRSF11B, EZR, CACNB4, NFE2L2, GLI3, HSP90AA1, ZMYND8, MKI67, ENO1, SLC38A2, CALM2, RPL19, S100A6, RPL26, RPL31, SCD,
TM4SF1, DUSP4, MYO5C, RPLP2, HSPB1, EFNA5, RPL12, ZEB1, RPS13, GALNT5, RPL23, GLI2, PDE7B, RPL37A, MINDY2, TTC28, S100A9, S100A4, S100A10, RPS27A, ENO2, CENPF, DUSP6, RPS3, KPNB1,
EBNA1BP2, EIF1, TAS2R14, TOP2A, LPP, IRF2BP2, CAMKMT, CITED2, TCF7L2, RPS19, RPS23, RPS24, CYB5B, RPS21, TRERF1, TPM4, RPL9, RPL7A, ZNF438, PYGB, RPL36, HSPA5, RPLP0, LOC102724023, RPS25
